RP11-38L15.3-ASO_G0231187_02-DEGs (part 3 of 3)
Homo sapiens, Enrichr library FANTOM6 lncRNA KD DEGs

Set type: genes differentially expressed after knockdown, knockout, mutation or overexpression of the named gene
Resource: https://fantom.gsc.riken.jp/6/

Down-regulated or lower, continued:
LARS2, LBH, LBR, LCE2A, LDB2, LDLR, LDLRAD3, LDLRAP1, LEF1, LFNG, LGALS1, LGALS3, LHFPL6, LHPP, LIFR, LIG1, LIMA1, LIMCH1, LIMD1, LIMD2, LIMK1, LIMS1, LIMS2, LIN52, LIN7A,
LINC00452, LINC00517, LINC00654, LINC00673, LINC00856, LINC00857, LINC00937, LINC00968, LINC01278, LINC01503, LINC01535, LINC01547, LINC01572, LINC01590, LINC01615, LINC01775, LINC01776, LINC01852, LINC02202, LINC02491, LINC02593, LINC02693, LIPG, LITAF, LMAN2,
LMAN2L, LMBR1, LMF1, LMLN, LMNA, LMNB1, LMNB2, LMO7, LMO7-AS1, LMOD1, LNROP, LOC100130207, LOC100130283, LOC100130370, LOC100288637, LOC100419170, LOC100506403, LOC100996437, LOC101927446, LOC101930112, LOC102723728, LOC105372522, LOC105373378, LOC105376156, LOC107984974,
LOC122526782, LOC122539212, LOC374443, LOX, LOXL1, LOXL2, LOXL3, LOXL4, LPAR1, LPAR3, LPCAT3, LPGAT1, LPP, LPXN, LRATD1, LRBA, LRCH1, LRCH2, LRCH3, LRFN3, LRIG1, LRP1, LRP1B, LRP5, LRPPRC,
LRR1, LRRC15, LRRC17, LRRC20, LRRC27, LRRC32, LRRC59, LRRC8D, LRRFIP2, LRRK1, LRRN4CL, LSAMP, LSM12, LSM14A, LSM4, LSM6, LSM7, LSS, LTA4H, LTBP1, LTBP2, LUC7L2, LUC7L3, LUZP1, LY6K,
LY75, LY75-CD302, LYPD6, LYPD6B, LYRM4, LYST, LZTS1, MACF1, MACIR, MACROD1, MACROD2, MACROH2A1, MACROH2A2, MAD1L1, MAGED1, MAGI1, MAGI3, MAGOH, MALL, MAMDC2, MAML2, MAML3, MAMLD1, MAMSTR, MAN1A1,
MAN1A2, MAN1C1, MAN2A1, MAN2C1, MANF, MAP1B, MAP2, MAP2K2, MAP2K4, MAP2K6, MAP3K10, MAP3K14, MAP3K20, MAP3K4, MAP3K5, MAP3K6, MAP4, MAP4K4, MAP4K5, MAP6, MAP6D1, MAP7, MAPK1, MAPK10, MAPK7,
MAPKAP1, MAPKAPK3, MAPKAPK5, MAPKBP1, MARCHF4, MARK2, MARK3, MARK4, MASP1, MAST2, MATN2, MAZ, MB21D2, MBNL3, MBOAT1, MBP, MCM10, MCM2, MCM3, MCM3AP, MCM5, MCM6, MCM7, MCOLN2, MCOLN3,
MCPH1, MCRIP1, MCTP2, MCTS1, MCU, MCUB, MDFIC, MDGA1, MDH2, MDM4, ME1, ME3, MEAF6, MECOM, MECP2, MED14, MED15, MED22, MED25, MED27, MED8, MEF2A, MEGF6, MEGF8, MEGF9,
MEIS1, MEIS2, MEIS3, MELK, MELTF-AS1, MEMO1, MEOX2, MEST, METAP1D, METTL1, METTL15, METTL3, MEX3D, MFAP2, MFAP4, MFHAS1, MFN1, MGAT1, MGAT5, MGAT5B, MGLL, MGME1, MGMT, MGRN1, MGST1,
MGST3, MIAT, MICAL2, MICAL3, MICOS10, MICU1, MICU2, MID1, MIDEAS, MIER2, MINDY2, MINDY3, MINDY4, MIPEP, MIPOL1, MIR152, MIR155HG, MIR210HG, MIR301B, MIR3143, MIR4435-2HG, MIR4444-2, MIR4479, MIR4767, MIR4787,
MIR4999, MIR574, MIR638, MIR924HG, MIR99AHG, MIS18A, MIS18BP1, MITF, MKI67, MKKS, MKX, MLH3, MLLT1, MLLT10, MLLT3, MLXIP, MMAB, MMADHC-DT, MMP11, MMP14, MMP16, MMS22L, MNAT1, MND1, MNS1,
MOB3A, MOCOS, MOK, MON2, MOV10, MOXD1, MPC1, MPDU1, MPDZ, MPHOSPH6, MPHOSPH9, MPLKIP, MPP1, MPRIP, MRGPRF, MROH8, MRPL1, MRPL11, MRPL12, MRPL14, MRPL15, MRPL16, MRPL17, MRPL19, MRPL37,
MRPL4, MRPL48, MRPL53, MRPL58, MRPL9, MRPS12, MRPS14, MRPS18A, MRPS34, MRPS6, MRTFA, MRTFB, MSC, MSC-AS1, MSH2, MSH5, MSH5-SAPCD1, MSH6, MSI2, MSL1, MSL3B, MSRA, MSRB2, MSRB3, MSX1,
MSX2, MT1M, MTA3, MTCL1, MTCL2, MTG1, MTHFD1, MTHFD1L, MTIF3, MTMR1, MTMR3, MTOR, MTR, MTRFR, MTSS2, MVB12A, MVB12B, MVD, MVK, MX2, MXD3, MXRA5, MXRA7, MYB, MYBL1,
MYBL2, MYCBP2, MYH10, MYH9, MYLK, MYO10, MYO18A, MYO1D, MYO1E, MYO5A, MYO9A, MYO9B, MYOF, N4BP2L2, NAA38, NAA40, NAALADL2, NACC1, NACC2, NADK, NADSYN1, NAE1, NALCN, NALF1, NANS,
NAP1L1, NARS2, NASP, NAT10, NAV1, NAV2, NBAS, NBEA, NCALD, NCAM1, NCAM2, NCAPD2, NCAPD3, NCAPG, NCAPG2, NCAPH, NCK2, NCKAP5, NCLN, NCOA1, NCOA2, NCOA6, NCOR1, NDC1, NDC80,
NDE1, NDN, NDST1, NDUFA10, NDUFA12, NDUFA13, NDUFA7, NDUFAF2, NDUFB3, NDUFB7, NDUFC2, NDUFC2-KCTD14, NDUFS4, NDUFS6, NDUFS7, NDUFV1, NDUFV3, NECTIN3, NEDD4, NEDD4L, NEDD8, NEDD8-MDP1, NEIL3, NEK3, NEK6,
NEK7, NEMP2, NENF, NEO1, NET1, NETO1, NETO2, NEURL1B, NF1, NF2, NFASC, NFE2L2, NFIA, NFIB, NFIC, NFIX, NFS1, NFYA, NGF, NHEJ1, NHSL1, NHSL2, NIBAN1, NIBAN2, NID1,
NID2, NIF3L1, NINJ2, NINL, NIPBL, NIPSNAP1, NKAPL, NKX2-6, NLGN1, NLGN2, NLGN4X, NLGN4Y, NLN, NLRC5, NMI, NMNAT1, NMRK1, NNMT, NOL10, NOL9, NOMO1, NOMO3, NOS1AP, NOSIP, NOX4,
NPAS2, NPAS3, NPEPPS, NPHP1, NPHP4, NPIPB5, NPLOC4, NPM1, NPM3, NPRL3, NPTX1, NPTX2, NQO1, NR0B1, NR1D2, NR2F1, NR2F1-AS1, NR2F2, NR2F2-AS1, NRBP2, NRDC, NREP, NRG1, NRGN, NRIP1,
NRP1, NSD1, NSD2, NSD3, NSDHL, NSL1, NSMAF, NSMCE2, NSMCE4A, NSRP1, NSUN6, NT5C, NT5C2, NT5C3A, NT5C3B, NT5DC3, NTAN1, NTF3, NTM, NTMT1, NTN4, NTNG1, NTNG2, NTSR1, NUAK2,
NUCB1, NUCB2, NUCKS1, NUDCD3, NUDT1, NUDT3, NUDT6, NUMB, NUMBL, NUP107, NUP153-AS1, NUP155, NUP188, NUP205, NUP214, NUP35, NUP50, NUP62, NUP85, NUP93, NUP98, NUSAP1, NVL, NXN, NYNRIN,
OAF, OAS3, OBSL1, OCRL, ODAD2, OGDH, OGG1, OIP5, OLA1, OLFM2, OLFML1, OLFML2A, OLFML2B, OMA1, OPCML, OPHN1, OPLAH, OPTN, ORC6, OSBP2, OSBPL10, OSBPL5, OSBPL9, OSCP1, OSR1,
OSR2, OXCT1, OXTR, P2RX7, P3H1, P3H2, P4HA3, PABPC1, PABPC1L, PABPN1, PACS1, PACSIN2, PACSIN3, PAFAH1B1, PAFAH1B3, PAG1, PAK4, PALLD, PALM2AKAP2, PALM3, PALS2, PAMR1, PAN3, PAPPA, PAQR4,
PARD3, PARD3B, PARL, PARN, PARP1, PARP11, PARP12, PARP14, PARP4, PARPBP, PARVA, PARVB, PATJ, PAX8-AS1, PAXX, PBK, PBLD, PBRM1, PBX1, PBX3, PBX4, PC, PCBD2, PCBP2, PCCA,
PCCB, PCDH18, PCDHGA10, PCDHGA11, PCDHGA12, PCDHGA2, PCDHGA3, PCDHGA4, PCDHGA5, PCDHGA6, PCDHGA7, PCDHGA9, PCDHGB2, PCDHGB3, PCDHGB4, PCDHGB6, PCDHGB7, PCK2, PCLAF, PCMT1, PCNA, PCNT, PCOTH, PCSK5, PCSK9,
PCYT2, PDCD5, PDCD6, PDE1C, PDE4A, PDE4DIP, PDE5A, PDE7A, PDE7B, PDE8A, PDE9A, PDGFC, PDGFD, PDGFRA, PDGFRB, PDGFRL, PDIA4, PDIA5, PDIA6, PDK1, PDK2, PDK3, PDLIM1, PDLIM5, PDLIM7,
PDPK1, PDPN, PDS5A, PDS5B, PDSS2, PDXK, PDZRN3, PEAK1, PELI2, PEPD, PER3, PEX14, PEX2, PFDN1, PFKFB3, PFKP, PFN1, PGD, PHACTR1, PHACTR2, PHETA2, PHF19, PHF20, PHF21A, PHGDH,
PHKA2, PHKB, PHLDA1, PHLPP2, PHYHD1, PI4K2B, PI4KA, PIAS1, PIAS4, PICALM, PID1, PIEZO1, PIEZO2, PIGK, PIGU, PIK3CB, PIK3R1, PIK3R2, PIMREG, PIP4K2A, PIP5K1C, PIR, PITHD1, PITPNC1, PITPNM2,
PITPNM3, PITRM1, PITX1, PITX1-AS1, PITX2, PKMYT1, PKN1, PKN2, PKN3, PKNOX1, PLA2G12A, PLAAT4, PLAC9P1, PLAGL1, PLAU, PLCB4, PLCG2, PLCL1, PLCL2, PLCXD3, PLEKHA2, PLEKHA5, PLEKHA6, PLEKHG3, PLEKHG4,
PLEKHH2, PLEKHJ1, PLEKHM3, PLEKHO2, PLIN3, PLK1, PLK4, PLP2, PLPP1, PLPP3, PLPP4, PLPPR4, PLXNA3, PLXNC1, PMF1, PMF1-BGLAP, PML, PMM1, PNMA8B, PNPLA3, PNPT1, POC1A, PODN, POFUT3, POGLUT3,
POLA1, POLA2, POLD1, POLD2, POLD3, POLE, POLE2, POLE4, POLQ, POLR2E, POLR2J2, POLR3B, POLR3D, POLR3H, POM121, POMC, POPDC3, POR, POSTN, PPA1, PPA2, PPARA, PPARD, PPARG, PPFIA1,
PPFIA4, PPFIBP1, PPIB, PPIL1, PPIP5K2, PPL, PPM1M, PPP1CA, PPP1R12A, PPP1R12B, PPP1R37, PPP1R3C, PPP2R3A, PPP2R5C, PPP3CA, PPP3CB, PPP6R2, PPP6R3, PRADC1, PRC1, PRDM5, PRDX6, PRECSIT, PRELID2, PREP,
PRH1-TAS2R14, PRIM1, PRIM2, PRIMPOL, PRKAR1B, PRKAR2A, PRKCA, PRKCE, PRKCSH, PRKCZ, PRKD1, PRKDC, PRKG1, PRKN, PRKY, PRMT1, PROB1, PRORP, PROSER3, PRPF18, PRR11, PRR12, PRR16, PRR19, PRR5,
PRRC2A, PRRC2C, PRRT3, PRRX2, PRSS12, PRSS23, PRTFDC1, PRUNE2, PRXL2B, PSD3, PSEN1, PSIP1, PSMA3, PSMB2, PSMB7, PSMB8-AS1, PSMB9, PSMC3, PSMC3IP, PSMD11, PSMD14, PSMD9, PSME3, PSME4, PSMG1,
PSMG3, PSMG4, PSPC1, PSPH, PSRC1, PTBP1, PTCH2, PTEN, PTER, PTGER3, PTGER4, PTGFR, PTGFRN, PTGIS, PTGS1, PTK2, PTK2B, PTK7, PTN, PTPN13, PTPN14, PTPN23, PTPN9, PTPRA, PTPRD,
PTPRE, PTPRF, PTPRG, PTPRG-AS1, PTPRJ, PTPRM, PTPRS, PTPRU, PTTG1, PTX3, PUDP, PUS1, PWWP2A, PWWP3A, PXK, PXMP2, PXN, PXYLP1, PYCR1, PYGB, QPRT, QRICH1, QRSL1, QSER1, QTGAL,
R3HCC1L, R3HDM1, R3HDM2, R3HDM4, RAB10, RAB11B, RAB11FIP3, RAB1A, RAB22A, RAB27A, RAB27B, RAB2A, RAB31, RAB36, RAB3B, RAB40B, RAB4A, RAB6A, RAB7A, RAB8A, RABGAP1, RABGAP1L, RABL6, RAC3, RACGAP1,
RAD18, RAD23B, RAD50, RAD51, RAD51AP1, RAD51B, RAD54B, RAD54L, RAD54L2, RAE1, RAI1, RAI14, RALGPS1, RALGPS2, RALY, RAMP1, RAN, RANBP1, RANBP3, RANGAP1, RAP1GDS1, RAP2C-AS1, RAPGEF1, RAPGEF2, RAPH1,
RARRES2, RARS2, RASA1, RASA2, RASAL2, RASD1, RASGRF2, RASIP1, RASSF2, RASSF3, RASSF4, RBBP8, RBFOX2, RBL1, RBM19, RBM28, RBM47, RBM6, RBMS1, RBMS2, RBMS3, RBMX, RBPJ, RBPMS, RBX1,
RC3H1, RCAN2, RCOR1, RDX, RECK, RECQL4, REEP3, REV1, REV3L, REXO1, REXO5, RFC2, RFC3, RFC4, RFFL, RFTN1, RFTN2, RFWD3, RFX1, RFX8, RGCC, RGMA, RGN, RGS10, RGS12,
RGS17, RGS4, RGS7, RHBDD1, RHOA, RHOT1, RIBC2, RICTOR, RILPL1, RIN3, RIPK4, RIPOR3, RMI1, RMI2, RNASEH2A, RNASEH2B, RNF130, RNF138, RNF144A, RNF144B, RNF150, RNF152, RNF157, RNF180, RNF185,
RNF216, RNF216P1, RNF24, RNF26, RNF4, RNGTT, RNLS, RNMT, ROBO1, ROBO2, ROBO3, ROR1, ROR2, RORA, RPA1, RPA2, RPE, RPF2, RPH3AL, RPIA, RPL10, RPL10P16, RPL11, RPL22L1, RPL35,
RPL36AP37, RPL39L, RPL3P2, RPN2, RPS26, RPS26P31, RPS4Y1, RPS6KA2, RPS6KA4, RPS6KB2, RPS6KC1, RPTOR, RPUSD4, RRAS2, RRBP1, RRM1, RRM2, RRP7A, RRP9, RSRC1, RSU1, RTEL1-TNFRSF6B, RTKN2, RTL10, RTL8A,
RTL8B, RTN4RL1, RTTN, RUFY1, RUFY2, RUNX1T1, RUNX2, RUVBL2, RXRA, RYK, S100PBP, S1PR2, S1PR3, SAAL1, SACK1D, SACS, SAE1, SALL2, SAMD11, SAMD12, SAMD3, SAMD4A, SAMD5, SAP130, SAP30,
SAPCD2, SAR1B, SARDH, SATB2, SBF2, SBF2-AS1, SBSPON, SCAI, SCAP, SCAPER, SCARA3, SCCPDH, SCFD2, SCLT1, SCMH1, SCML2, SCN5A, SCN8A, SCYL2, SDC2, SDC3, SDCBP2-AS1, SDCCAG8, SDF2L1, SDHAF3,
SDK1, SEC11A, SEC13, SEC16B, SEC23A, SEC24C, SEC61B, SEC63, SECISBP2, SECTM1, SELENOH, SELENOP, SEMA3C, SEMA5A, SEMA7A, SENP7, SEPTIN11, SEPTIN2, SEPTIN4, SEPTIN6, SEPTIN8, SEPTIN9, SERBP1, SERGEF, SERHL2,
SERPINB8, SERPINE2, SERPINF1, SERPINH1, SETBP1, SETD2, SETMAR, SFI1, SFMBT1, SFMBT2, SFPQ, SFRP1, SFXN2, SFXN3, SGCB, SGCD, SGCE, SGF29, SGK3, SGMS1, SGMS2, SGO1, SGO2, SGPL1, SGPP1,
SGSM2, SH2D4A, SH3BGR, SH3BP2, SH3BP5, SH3D19, SH3GL1, SH3KBP1, SH3PXD2A, SH3PXD2B, SH3RF2, SH3RF3, SHANK2, SHB, SHCBP1, SHISAL1, SHLD1, SHLD2, SHMT1, SHOX, SHROOM1, SHROOM2, SHTN1, SIAH1, SIGLEC15,
SIK3, SIKE1, SIL1, SIN3B, SIPA1L1, SIPA1L2, SIPA1L3, SIRPA, SIX1, SIX2, SKA1, SKA2, SKA3, SKAP2, SKI, SKP2, SLC10A7, SLC12A2-DT, SLC12A8, SLC12A9, SLC14A1, SLC15A3, SLC16A2, SLC16A6, SLC16A7,
SLC17A9, SLC19A1, SLC1A3, SLC1A4, SLC1A5, SLC20A2, SLC24A1, SLC24A3, SLC25A10, SLC25A16, SLC25A22, SLC25A29, SLC26A6, SLC27A1, SLC27A3, SLC27A5, SLC2A1, SLC2A4RG, SLC30A6, SLC35A3, SLC35D2, SLC35D4, SLC37A3, SLC38A10, SLC38A11,
SLC38A12, SLC38A4, SLC38A5, SLC39A11, SLC39A3, SLC43A1, SLC43A3, SLC45A1, SLC46A1, SLC49A3, SLC4A7, SLC4A8, SLC5A3, SLC66A1LP, SLC66A3, SLC6A6, SLC6A9, SLC71A1, SLC71A2, SLC71A3P, SLC7A1, SLC7A11, SLC7A14, SLC7A5, SLC8A1,
SLC8B1, SLC9A1, SLC9A7, SLC9A9, SLCO2A1, SLCO3A1, SLCO4A1, SLIRP, SLIT2, SLIT3, SLK, SLX4, SLX4IP, SLX9, SMAD3, SMAD6, SMAD9, SMAP2, SMARCA1, SMARCA4, SMARCB1, SMARCC1, SMARCD3, SMC1A, SMC4,
SMC6, SMCO4, SMG1P3, SMG1P5, SMG6, SMIM10, SMIM11, SMIM12, SMIM43, SMIM7, SMPD3, SMPD4, SMYD3, SMYD5, SNAI1, SNAI2, SNAP23, SNAP25, SND1, SNED1, SNF8, SNPH, SNRPC, SNRPD1, SNRPF,
SNTA1, SNTB1, SNTB2, SNTG2, SNUPN, SNX1, SNX13, SNX18, SNX25, SNX27, SNX29, SNX30, SNX6, SNX9, SOAT1, SOCS1, SOCS2, SOCS3, SOCS5, SOCS6, SORT1, SOS2, SOX7, SOX9, SP110,
SPAG16, SPAG5, SPARC, SPART, SPATA13, SPATS2, SPATS2L, SPC24, SPC25, SPDL1, SPECC1, SPECC1L, SPECC1L-ADORA2A, SPEG, SPHKAP, SPIDR, SPIN1, SPOCD1, SPOCK1, SPPL2A, SPRED2, SPRY1, SPTLC3, SREBF1, SREBF2,
SRFBP1, SRGAP1, SRP19, SRPK1, SRPK2, SRPX, SRR, SRRM1, SRRM2, SRSF2, SSBP2, SSH2, SSNA1, SSPN, SSU72, ST3GAL1, ST3GAL2, ST3GAL3, ST3GAL4, ST6GAL1, ST6GALNAC2, ST6GALNAC3, ST6GALNAC5, ST7-AS1, ST7-OT3,
ST7-OT4, ST8SIA2, STAC, STAG1, STAM, STARD9, STAT3, STAT6, STAU1, STAU2, STC2, STIL, STIM1, STIMATE, STIMATE-MUSTN1, STK10, STK17A, STK26, STK3, STK32B, STK33, STK38, STK39, STK40, STMN1,
STMN3, STMP1, STOML1, STRADB, STRBP, STRN3, STS, STX16, STX16-NPEPL1, STX18, STX18-AS1, STX8, STXBP6, STYXL1, SUCLG2, SUCLG2-DT, SUDS3, SUFU, SUGP2, SULF1, SULF2, SUMO1, SUN1, SUN2, SUPT3H,
SUSD1, SUV39H1, SUZ12, SVBP, SVEP1, SVIL, SVIL-AS1, SYMPK, SYNC, SYNE2, SYNE3, SYNGR1, SYNJ1, SYNJ2, SYNPO2, SYT1, SYTL4, TACC1, TACC2, TACC3, TACO1, TACR1, TAF1, TAF12, TAF3,
TAF4, TAF5L, TAF6, TAFA5, TAMALIN, TAMM41, TANC1, TANC2, TANGO6, TAOK1, TAOK3, TARS2, TASOR, TAX1BP1, TBC1D1, TBC1D19, TBC1D22A, TBC1D4, TBC1D5, TBC1D8, TBC1D9B, TBCD, TBL1X, TBL1XR1, TBL2,
TBL3, TBX2, TBX2-AS1, TBX4, TBX5, TCEANC2, TCF12, TCF19, TCF25, TCF3, TCF7, TCF7L1, TCHP, TCOF1, TDRP, TEAD1, TEAD3, TEAD4, TECPR1, TEDC2, TEKT4P2, TELO2, TENM2, TENM3, TENM4,
TENT5B, TENT5C, TERF1, TESMIN, TET1, TEX2, TEX29, TFAP2C, TFCP2, TFDP1, TFDP2, TGFB1I1, TGFBR3, THAP1, THAP4, THBS1, THBS2, THEM4, THOC2, THOC5, THOC7, THOP1, THRAP3, THRB, THSD4,
THSD7A, TIAL1, TIAM2, TICRR, TIMELESS, TIMM10, TIMM13, TIMM8B, TIMM9, TIMP2, TIPE1, TJP1, TJP2, TK1, TK2, TKT, TLCD4, TLCD4-RWDD3, TLE3, TLK2, TLN1, TLN2, TLR3, TMA16, TMBIM4,
TMCC1, TMCO4, TMEM106A, TMEM117, TMEM119, TMEM123, TMEM126A, TMEM131L, TMEM134, TMEM158, TMEM165, TMEM168, TMEM175, TMEM176B, TMEM181, TMEM200A, TMEM200B, TMEM201, TMEM242, TMEM248, TMEM25, TMEM39B, TMEM41A, TMEM43, TMEM44,
TMEM51, TMEM62, TMEM63A, TMEM65, TMEM8B, TMEM97, TMPO, TMPO-AS1, TMSB10, TMSB15A, TMSB15B, TMSB4X, TMSB4XP4, TMT1A, TMTC1, TNC, TNFAIP6, TNFRSF11B, TNFRSF19, TNFRSF1B, TNFRSF21, TNFRSF6B, TNIK, TNIP3, TNPO3,
TNRC18, TNS1, TNS3, TOM1L2, TOP1, TOP2A, TOP6BL, TOPBP1, TOX, TOX-DT, TOX2, TPM2, TPM3, TPM4, TPP1, TPRN, TPST1, TPTEP1, TPX2, TRA2B, TRAF2, TRAF3, TRAF5, TRAIP, TRANK1,
TRAP1, TRAPPC12, TRAPPC3, TRAPPC8, TRAPPC9, TRDMT1, TRERF1, TRHDE, TRIB2, TRIM13, TRIM14, TRIM16, TRIM16L, TRIM2, TRIM24, TRIM25, TRIM44, TRIM47, TRIM55, TRIM65, TRIO, TRIOBP, TRIP13, TRMT61A, TRMT9B,
TROAP, TRPA1, TRPC3, TRPC4AP, TRPC6, TRPM4, TRPV2, TRRAP, TSC2, TSEN15, TSEN2, TSHZ2, TSHZ3, TSLIG1, TSLIG3C, TSNARE1, TSPAN15, TSPAN3, TSPAN4, TSPAN5, TSPAN9, TSPOAP1, TST, TTBK2, TTC1,
TTC27, TTC28, TTC36-AS1, TTC39C, TTC7B, TTF2, TTLL11, TTLL4, TTTY14, TUBA1A, TUBA1B, TUBA1C, TUBA4A, TUBB, TUBB2A, TUBB4B, TUBB6, TUBBP1, TUBGCP3, TUG1, TULP4, TUSC3, TUT4, TWIST1, TWIST2,
TWSG1, TXLNG, TXN, TXNDC15, TXNDC16, TXNRD3, TYK2, TYMP, TYMS, TYW1, U2AF1, UACA, UBA5, UBA6, UBA7, UBAC1, UBAP1, UBAP2, UBAP2L, UBASH3B, UBE2C, UBE2D2, UBE2E1, UBE2E2, UBE2E3,
UBE2G1, UBE2J2, UBE2K, UBE2L3, UBE2N, UBE2O, UBE2T, UBE2V1, UBE2V2, UBE2Z, UBE3C, UBE4B, UBR3, UBR4, UBR5, UBR7, UBTD1, UCHL1, UCHL3, UCHL5, UFSP1, UGGT1, ULK2, UMAD1, UNC13B,
UNC5B, UNG, UPRT, UQCC1, UQCC2, UQCC3, URGCP, URGCP-MRPS24, URM1, UROS, USP10, USP13, USP16, USP18, USP24, USP25, USP33, USP34, USP4, USP40, USP48, UST, UTP20, UTRN, UVRAG,
UXT, VAC14, VAMP5, VAMP7, VANGL1, VAPB, VARS1, VASH1, VASN, VASP, VAV2, VAV3, VAX2, VCF1, VCL, VEGFA, VEPH1, VKORC1L1, VPS13A, VPS13B, VPS13D, VPS25, VPS29, VPS35L, VPS37C,
VPS45, VPS51, VPS53, VPS54, VRK1, VSTM4, VTI1A, VWA1, VWA8, VXN, WARS2, WASF2, WBP11, WDFY2, WDHD1, WDPCP, WDR25, WDR27, WDR31, WDR33, WDR36, WDR59, WDR62, WDR70, WDR76,
WDR90, WFDC1, WFDC21P, WIPF1, WIPF2, WNK1, WNT2, WNT2B, WNT5B, WRN, WTAPP1, WWC2, WWOX, WWP2, XG, XPO6, XRCC1, XRCC2, XRCC4, XRCC5, XRCC6, XXYLT1, XYLB, YAP1, YES1,
YIF1B, YIPF1, YJEFN3, YKT6, YWHAE, YWHAH, YWHAQ, YWHAZ, ZBED1, ZBTB11, ZBTB17, ZBTB47, ZC2HC1A, ZC3H18, ZC3H3, ZC3H7B, ZC4H2, ZCCHC17, ZCCHC24, ZCCHC4, ZDHHC14, ZDHHC16, ZDHHC21, ZDHHC9, ZEB1,
ZER1, ZFAND3, ZFHX3-AS1, ZFP28, ZFP36L1, ZFP36L2, ZFP69, ZFPL1, ZFPM2, ZFX, ZFYVE28, ZFYVE9, ZGRF1, ZHX1-C8orf76, ZHX3, ZKSCAN8, ZMAT5, ZMIZ1, ZMPSTE24, ZMYM1, ZMYM3, ZMYM4, ZMYND11, ZNF107, ZNF135,
ZNF148, ZNF22, ZNF236, ZNF239, ZNF277, ZNF285, ZNF32, ZNF331, ZNF346, ZNF367, ZNF385D, ZNF395, ZNF41, ZNF445, ZNF45, ZNF469, ZNF492, ZNF496, ZNF501, ZNF511, ZNF521, ZNF544, ZNF561-AS1, ZNF575, ZNF592,
ZNF598, ZNF618, ZNF629, ZNF652, ZNF695, ZNF70, ZNF703, ZNF710, ZNF714, ZNF718, ZNF730, ZNF85, ZNF876P, ZNF93, ZNG1B, ZNG1C, ZNG1E, ZNRD2, ZNRF1, ZNRF3, ZSCAN25, ZSWIM6, ZWINT, ZYG11A, ZYG11B,
ZYX, ZZZ3
